BRD-A81541225_-666_HT29_6.0_h_10.0_um
Homo sapiens, Harmonizome dataset LINCS L1000 CMAP Signatures of Differentially Expressed Genes for Small Molecules

Set type: small molecule perturbation
Association: gene-small molecule associations by differential expression of gene following small molecule perturbation
Measurement: gene expression by L1000 assay

Increased expression (16):
- AARS1 (alanyl-tRNA synthetase 1)
- BTG1 (BTG anti-proliferation factor 1)
- CBS (cystathionine beta-synthase)
- CDKN1C (cyclin dependent kinase inhibitor 1C)
- DDIT4 (DNA damage inducible transcript 4)
- FHL2 (four and a half LIM domains 2)
- NEAT1 (nuclear paraspeckle assembly transcript 1)
- NUPR1 (nuclear protein 1, transcriptional regulator)
- PCK2 (phosphoenolpyruvate carboxykinase 2, mitochondrial)
- PHGDH (phosphoglycerate dehydrogenase)
- PSAT1 (phosphoserine aminotransferase 1)
- SFRP1 (secreted frizzled related protein 1)
- SHMT2 (serine hydroxymethyltransferase 2)
- SNHG32 (small nucleolar RNA host gene 32)
- STC2 (stanniocalcin 2)
- TSC22D3 (TSC22 domain family member 3)

Decreased expression (2):
- ACTA2 (actin alpha 2, smooth muscle)
- ALDH3B2 (aldehyde dehydrogenase 3 family member B2)
